# Enevalproate

Organism: Homo sapiens
Source: Enrichr library LINCS L1000 Chem Pert Consensus Sigs
Set type: genes differentially expressed after treatment with a drug or compound
Resource: https://maayanlab.cloud/sigcom-lincs/#/Download

Up-regulated or higher (244):
ABHD2, ABLIM1, ACKR3, ACTB, ADGRG2, ADGRG6, AHSG, AMBP, ANG, ANP32B, APOA1, APOA2, APOB, APOC3, APOH, AQP3, ARF6, ARPC3, ARPP19, ASGR1, ASGR2, ATP1A1, ATP2B1, ATP6V1G1, BPHL,
BPIFA1, C4BPB, CAMK2N1, CAPZA1, CARHSP1, CASP8, CAST, CCDC47, CCNB1, CD55, CD82, CD83, CD99, CDC25B, CDC42SE1, CEACAM5, CEACAM6, CELF1, CEMIP2, CERS2, CLIC4, COL10A1, COL11A1, COMT, CPB2,
CPS1, CRELD2, CRIP1, CRK, CSNK1G2, CST3, CST6, CYP2A6, DDX3Y, DFFB, DHRS2, DNAJA3, DPP4, DUOX1, E2F2, ECHDC3, EIF1AY, EIF5A, EMP2, EMP3, ERBB2, ERMP1, ETFB, F3, F5,
FAM120A, FN1, FOSB, FTCD, FXYD3, GADD45G, GALNT7, GANAB, GAS1, GDPD3, GNAS, GNPTAB, GOLM1, GPC3, GPRC5A, HBB, HEATR1, HMGB3, HOPX, HPD, HPGD, HPX, HSD17B2, HSD17B6, IFI16,
IFI27, IFI44, IFI44L, IFI6, IFIT1, IFIT3, IFIT5, IFITM3, IGFBP2, IL1RAP, IL1RN, ISG15, JPT1, KCNS3, KDM5D, KDSR, KLHDC2, KRT13, KRT6B, LANCL1, LEF1, LRRC15, LRRFIP1, LXN, LYPD3,
MAGEA3, MAGEA6, MAP4K4, MAP7, MAPK6, MAT1A, MEIS1, MICAL2, MMP11, MOCOS, MRPL23, MRPL35, MRPS30, MT1E, MUC4, MX2, MYH10, MYH11, NEMP1, NETO2, NFKB2, NFKBIB, NPTN, NPTX1, NR2F2,
NR4A1, NR4A2, NRN1, NUP85, OAS1, OAS2, OAS3, OGFOD1, OPHN1, ORM1, PARP12, PCLAF, PCSK6, PDIA3, PEG3, PHACTR4, PHLDA1, PHLDA2, PIK3CD, PLA2G2A, PLCXD1, PON3, PPP1R3C, PPP2R1B, PRC1,
PRDX1, PSCA, PSIP1, PSMA6, PSME4, PTPRU, PTTG1IP, RAB14, RAD23B, RHOB, RPN2, RPS4Y1, S100A2, SCNN1A, SEMA4C, SERPINA3, SERPINA5, SERPINC1, SERPIND1, SERPINF1, SFTPC, SIDT2, SLC1A1, SLC25A15, SLC27A2,
SLC43A3, SLPI, SMARCD2, SNX10, SORD, SPINK2, SPOCK2, SPRR1A, SPRR2B, SPTSSA, ST6GAL1, STAM, TACSTD2, TARBP1, TATDN2, TBC1D9, TCIM, TDO2, TENT5A, TEX10, TF, THBS2, TMEM165, TMEM9B, TRIM14,
TSC22D2, TTR, U2AF1, UBE2C, UBE2E1, UBE2G2, UGT2B28, USP3, USP9Y, VCL, VPS28, VPS35, VTN, WFDC1, WLS, YWHAB, ZBTB16, ZCCHC2, ZMAT3

Down-regulated or lower (244):
ACAT2, ADCY2, ADD3, ADGRL4, ADIPOQ, ADRB2, AGAP1, AKAP12, AKR1C3, ALDH2, ALDH4A1, ANGPTL4, ANK2, ANKRD11, APLP1, APOLD1, ARG2, ARMCX1, ARMCX2, ASNS, ASPH, ASRGL1, AXL, AZIN1, BAD,
BBOX1, BCAT1, BCL2A1, BGN, BHLHE41, BICC1, BUD31, C3, CA2, CCN3, CCPG1, CD200, CD36, CD8A, CDH17, CDKN2C, CEACAM7, CEBPA, CEBPB, CEMIP, CETN3, CFD, CHI3L1, CIAO3, CLIP2,
COPS7A, COQ8A, COXFA4L2, CPA3, CTBP2, CTNND1, CTSZ, CX3CR1, CXCL12, CXCL5, CXCL9, CYP1B1, DAB2, DDIT4, DDX3X, DEPTOR, DLD, DMTF1, DNAJB9, DOK5, DUS4L, EEF1D, EFNB2, EGLN3, ELANE,
ELF5, ENPP2, ERBB4, EYA2, FABP4, FAM110B, FAR2, FBN2, FCGR3B, FHL1, FKBP9, FLNC, FNDC3B, FOXG1, FSTL1, FTH1, G0S2, GABRP, GAL, GAS6, GBE1, GLA, GNB2, GPX4, GRAMD2B,
GRIA2, GSPT2, HEBP2, HLA-DQA1, HMOX1, HOOK2, HSPA9, ID4, IFRD1, IGLL1, IGSF6, IKZF1, IL15, IMPA2, IRAK1, IRF4, ITGA6, ITGAE, ITGAM, JMJD6, KIF5C, LARP6, LDHB, LEPR, LGALS4,
LGR5, LRIG1, LRP2, LTF, MAGED1, MAPK10, MBP, MDK, ME1, ME3, MET, MICU2, MID1, MMP7, MPPED2, MSX1, MTCH1, MTCL1, MTMR11, MYB, MYOF, NAV3, NBEA, NCK1, NDRG1,
NECTIN3, NES, NFASC, NLGN1, NPDC1, NPRL2, NRCAM, OFD1, ORAI3, P3H2, PADI2, PAK6, PBX1, PCK1, PCOLCE2, PDE4DIP, PDK4, PFKFB3, PIR, PLAGL1, PLCB4, PLCE1, PLIN1, PLIN2, PLOD2,
PLPP1, PLPP3, POLR2J2, POSTN, PPARG, PQBP1, PRKAR2B, PRKCA, PRR16, PRTN3, PTPN2, PTPRN2, PUF60, RAB40B, RAI14, RARRES1, RCAN1, RCBTB2, RGS5, RIMBP2, ROCK2, RRAS, S100A12, SCRIB, SLAMF7,
SLC2A1, SLC39A4, SLC47A1, SLC4A4, SLC7A1, SLC7A11, SLCO4A1, SLCO4C1, SMC1A, SORBS1, SORL1, SOX17, SOX9, SRGN, SRPK2, STC2, STUB1, TARP, TCEA1, TESK1, TFEC, TGM2, TIMM17B, TIMM9, TIMP4,
TLR4, TMEM164, TNS3, TOX, TRPS1, TSPOAP1, TSPYL5, TTYH1, TUBB6, TWIST1, UBQLN2, VCAM1, VEGFC, VTCN1, WTAP, YPEL5, ZFAND1, ZNF22, ZNF423
